CPC006 HCC15 6H-pi 103 hydrochloride-11.1
Homo sapiens, Enrichr library LINCS L1000 Chem Pert

Set type: genes differentially expressed after treatment with a drug or compound
Resource: https://clue.io/

Up-regulated or higher (67):
- ANGEL2 (angel homolog 2)
- ANK1 (ankyrin 1)
- AP1S1 (adaptor related protein complex 1 subunit sigma 1)
- ARID4B (AT-rich interaction domain 4B)
- ATF2 (activating transcription factor 2)
- ATN1 (atrophin 1)
- ATP1B1 (ATPase Na+/K+ transporting subunit beta 1)
- ATP6V0A1 (ATPase H+ transporting V0 subunit a1)
- CCDC86 (coiled-coil domain containing 86)
- CLASP2 (cytoplasmic linker associated protein 2)
- COMMD4 (COMM domain containing 4)
- CYP1A2 (cytochrome P450 family 1 subfamily A member 2)
- DECR2 (2,4-dienoyl-CoA reductase 2)
- DHX38 (DEAH-box helicase 38)
- DKFZP434A062 (uncharacterized LOC26102)
- DPF2 (double PHD fingers 2)
- DYNC1LI2 (dynein cytoplasmic 1 light intermediate chain 2)
- ELP4 (elongator acetyltransferase complex subunit 4)
- FRS2 (fibroblast growth factor receptor substrate 2)
- FUBP1 (far upstream element binding protein 1)
- GAPDH (glyceraldehyde-3-phosphate dehydrogenase)
- GCLC (glutamate-cysteine ligase catalytic subunit)
- HACL2 (2-hydroxyacyl-CoA lyase 2)
- HUS1 (HUS1 checkpoint clamp component)
- IFRD1 (interferon related developmental regulator 1)
- IGF1R (insulin like growth factor 1 receptor)
- IL16 (interleukin 16)
- IL17RC (interleukin 17 receptor C)
- INO80B (INO80 complex subunit B)
- ITCH (itchy E3 ubiquitin protein ligase)
- ITGA2B (integrin subunit alpha 2b)
- ITPK1 (inositol-tetrakisphosphate 1-kinase)
- JAG2 (jagged canonical Notch ligand 2)
- JAK3 (Janus kinase 3)
- KAZN (kazrin, periplakin interacting protein)
- LBP (lipopolysaccharide binding protein)
- LLPH (LLP homolog, long-term synaptic facilitation factor)
- MRM2 (mitochondrial rRNA methyltransferase 2)
- NPHP4 (nephrocystin 4)
- OSBPL7 (oxysterol binding protein like 7)
- PPP2R5D (protein phosphatase 2 regulatory subunit B'delta)
- PRP4K (pre-mRNA processing factor kinase PRP4K)
- PTMA (prothymosin alpha)
- RABEPK (Rab9 effector protein with kelch motifs)
- RAD50 (RAD50 double strand break repair protein)
- RELB (RELB proto-oncogene, NF-kB subunit)
- RETSAT (retinol saturase)
- SIGLEC8 (sialic acid binding Ig like lectin 8)
- SPICE1 (spindle and centriole associated protein 1)
- TADA3 (transcriptional adaptor 3)
- TALDO1 (transaldolase 1)
- TANC2 (tetratricopeptide repeat, ankyrin repeat and coiled-coil containing 2)
- TCP11L1 (t-complex 11 like 1)
- TMEM38B (transmembrane protein 38B)
- UCP3 (uncoupling protein 3)
- WASHC3 (WASH complex subunit 3)
- ZNF646 (zinc finger protein 646)
- ZNF783 (zinc finger protein 783)
- ZNF787 (zinc finger protein 787)
- ZNF79 (zinc finger protein 79)
- ZNHIT2 (zinc finger HIT-type containing 2)
- ZNHIT3 (zinc finger HIT-type containing 3)
- ZNHIT6 (zinc finger HIT-type containing 6)
- ZWILCH (zwilch kinetochore protein)
- ZWINT (ZW10 interacting kinetochore protein)
- ZXDB (zinc finger X-linked duplicated B)
- ZXDC (ZXD family zinc finger C)

Down-regulated or lower (27):
- ABCD1 (ATP binding cassette subfamily D member 1)
- ADGRB1 (adhesion G protein-coupled receptor B1)
- AMZ2 (archaelysin family metallopeptidase 2)
- ANO10 (anoctamin 10)
- AP1M2 (adaptor related protein complex 1 subunit mu 2)
- ARHGAP25 (Rho GTPase activating protein 25)
- ATF4 (activating transcription factor 4)
- BAHD1 (bromo adjacent homology domain containing 1)
- BBS4 (Bardet-Biedl syndrome 4)
- BCR (BCR activator of RhoGEF and GTPase)
- C6orf47 (chromosome 6 open reading frame 47)
- CDH10 (cadherin 10)
- CFLAR (CASP8 and FADD like apoptosis regulator)
- CRYZL1 (crystallin zeta like 1)
- DPY19L2P2 (DPY19L2 pseudogene 2)
- DYNLL1 (dynein light chain LC8-type 1)
- FKBP4 (FKBP prolyl isomerase 4)
- HADHB (hydroxyacyl-CoA dehydrogenase trifunctional multienzyme complex subunit beta)
- IGFBP2 (insulin like growth factor binding protein 2)
- LPGAT1 (lysophosphatidylglycerol acyltransferase 1)
- MELK (maternal embryonic leucine zipper kinase)
- PARP2 (poly(ADP-ribose) polymerase 2)
- PTK2 (protein tyrosine kinase 2)
- SOX4 (SRY-box transcription factor 4)
- TFDP1 (transcription factor Dp-1)
- ZZEF1 (zinc finger ZZ-type and EF-hand domain containing 1)
- ZZZ3 (zinc finger ZZ-type containing 3)
